Perturbed factor: TLX1 (DataSet_01_263)
Species: Homo sapiens
Database: KnockTF
Method: differential expression after knockdown or knockout of a transcription factor or cofactor; direction is not given

Most changed genes, in the source's order (500):
CCR7, IGFBP2, ID2, ADM, CXCR6, SLFN5, GBE1, CCR9, GPI, CYFIP1, POFUT4, ADAMTS17, PFKFB3, MAFF, TNFRSF1B, LGMN, SLC2A3, BMPR1B, GPR171, PFKFB4, RXRA, SVOPL, CHI3L2, TUBA4A, ENO2,
GIMAP4, EPSTI1, ALOX5AP, MAP2K2, LCT, CBFA2T3, CRYBG1, PLAC8, BNIP3L, PLAU, TRAF1, NRN1, GZMB, IGFBP4, RGL4, STAT5A, P4HA1, TSLP, ZNF415, TXK, BHLHE40, GIMAP7, SH3BP5, TUBB2A, TMEM217,
L1TD1, CD300A, CD52, IRF8, PIK3R6, MXI1, MAD1L1, TPST2, CHUK, WDR54, DDB2, EOMES, VLDLR, CD2, FXYD2, LOC154761, FGFBP2, IKZF3, CD1A, WSB1, ECRG4, CD96, CD1B, CCR4, TIMP1,
ACSL1, DTX1, CCR1, HEMGN, RNASE4, JAM3, ATP7B, RAG1, POP1, SLC25A20, IFI44, CCDC69, TENT5C, ANXA3, TPD52, ARL2BP, EMP3, FAM171A1, P2RY10, ITM2A, FAM162A, ITM2C, TIAM1, MYO1F, ATP1B1,
PLCXD2, PPP1R3B, SLC7A11, CXXC5, TMEM71, TMEM107, ELAC1, CSGALNACT1, RAB11FIP4, VEGFA, PSMA5, CXCR3, RNF149, ACTN1, DUSP9, RGS2, SLA, TIGAR, CYFIP2, SBF2, AKR1C3, RRAS, CFH, CD48, PLP2,
SYTL1, ALDOA, CD1E, SLC16A6, KAT2B, AP2B1, APLN, IRAK1, MIR646HG, GPR18, EXPH5, KATNAL1, TPI1, GPX7, H2AC17, STAT4, LONP1, ZYG11B, GYPC, DPCD, ACBD5, PIK3R3, NOL3, ACTMAP, ZMPSTE24,
VPREB1, DDIT3, NOSIP, NFKB2, ATL1, SELL, CRTAM, DCLRE1C, PLOD3, PKIG, AS3MT, TSHZ3, SBK1, RLF, LGALS12, SNX30, CFAP96, SLC38A6, ARRDC4, RAG2, BICD1, DPH3, ZBTB42, IFI27L2, LAX1,
GIMAP8, TBX21, PAN2, ZNF436-AS1, IQGAP2, DIAPH3, FGFR1, RAB9B, GINS1, PRKAR2B, CCDC112, EGR1, SLC29A1, EIF4EBP1, TET1, KLF6, LMOD2, NDST3, BCAT1, LZTFL1, CIBAR1, TBC1D22B, MKNK2, LYSMD2, FGD5,
ANKZF1, EVI2B, ABCC5, CD79A, RPP40, MRPL39, DNTT, TLCD3A, NOTCH1, PMS2P4, HK1, NDFIP2, ABLIM1, TRIP10, VN1R1, STAMBPL1, GNRH1, POC1B, PDILT, SNTG2, DYNLL1, HPCAL1, CD247, LY96, CUL4A,
MTFP1, TMEM9, WASF2, CFAP36, HSPH1, EPAS1, TK1, NPTN, LINC01549, TOB1, NR3C1, PHYH, BAG3, FAM13B, ANKRD37, GIMAP1, RAPGEF1, AHNAK, TM6SF1, CD3G, BABAM2, TMEM65, ID1, SESN2, PNPLA1,
LGALS8, TMEM214, NHERF1, PTPN12, DNAJB11, ENO1, SEC31B, SLC35F5, CD19, CEBPB, ZNF318, ABCC8, PRKCQ, TOGARAM2, GPD1L, PDE6G, PGK1, HEXIM2, PPARA, PGM3, ERP27, PTPN13, HCG27, PARP12, TWSG1,
BCL6, ZNF749, GIMAP2, PPP1R15A, DENND5A, TASP1, TSPAN7, FHL1, PHLDA1, LBH, VEGFB, LOC728392, LRRC18, ACYP1, SLC46A3, DMBX1, SARS1, PCK2, ITGAM, EGLN1, CSRNP1, SAP30, GNPDA1, LGALS1, CPA3,
ZNF117, SIT1, HK2, CPNE2, CREG1, TRAK2, MRAP2, PPCS, LOC646762, ELMO1, BBS2, IRAG2, ABCD3, INAFM1, GPATCH1, TLX1, TCP11, PAX6, ZHX1, CTSW, UBLCP1, ODC1, DRAP1, SLC38A9, ATP2B1,
PLPP1, BMPER, PIM2, ABHD10, HINT3, PTPRN2, HIBCH, RFLNB, SDF2L1, RAP1GAP2, CHN2, DLEU2L, ORC1, CCNG1, LMLN, GIMAP6, PROS1, GLUL, MTR, SEC61G, RNASEH2A, RAB1B, GALNT7, PIWIL4, RAB33A,
FLT3LG, DPF3, LCLAT1, MATCAP2, IER5, CDT1, SMAP2, ZC3H6, ZSCAN16, ZNF395, CTNNAL1, SEC24D, DHPS, TEKT2, ITGA6, ZNF836, CPPED1, DENND11, CHST7, OSR2, TNF, AGL, CD38, PRDX4, CELSR3,
PLPP5, RAD23B, STAT3, DARS1, TUBG1, SEPTIN8, STAG1, GTF2IRD1, KIAA0232, PPP2R2D, TNFSF13B, NDRG1, WDR83, MYO1G, AEBP1, CHFR, CHST12, USE1, OCLN, IMPDH1, CALCB, SHISA5, SHMT2, SH2D2A, ID2B,
GAB2, LDHAL6B, EXTL2, POGLUT1, MAGEF1, TGFBR2, CD8A, COMMD8, SASH3, FTL, PLAG1, DAB1, SUSD1, TTPAL, RAB3D, ATF1, CEBPG, CD72, CCDC54, PDE3B, XYLT1, CACNA1D, PCGF5, VANGL1, PITPNM2,
RNF24, PNLIP, HEATR5A, DUSP6, FXYD6, SEMA4D, MFSD1, SLC9A6, TBCK, YIPF5, GLIPR1, PANK1, KCNJ11, MXD1, PPME1, ZFP30, GPR68, RGN, GFPT1, GTSE1, C12orf57, ZFP36, HES1, C9orf78, EXOSC8,
PDE7A, SLC3A2, RBM3, NOB1, SAMSN1, RHOU, IRS2, CEP152, TTC32, PDP2, FCGRT, DORIP1, SPICE1, DDX5, SH2D3C, DPM3, RRM2B, NUBP1, SPEF1, ANAPC7, SEC24A, SLFN13, DNAJC18, DDIT4, BTNL2,
HSPBAP1, MMP12, MYL6B, GUCY1A1, ATMIN, TMEM138, EPB42, RASSF1, FRMD4A, HACE1, VIM, RSAD1, MLC1, CAPSL, RABGAP1L, ANKRD36B, DHX29, CCDC146, ERO1A, FIG4, S100A1, LAMB2P1, PAK6-AS1, LETMD1, ETFB
